Penfluridol_KATO III
Homo sapiens, Harmonizome dataset Tahoe Therapeutics Tahoe 100M Perturbation Atlas

Penfluridol perturbation in KATO III cell line (Tahoe Therapeutics)

Set type: drug perturbation
Association: gene-drug perturbation associations by differential expression of gene following drug perturbation
Measurement: gene expression by RNA-seq

Increased expression (100):
CTNNB1, MAML2, ZFAND3, MBNL2, PTMA, ZNF292, AGAP1, TMSB4X, GPRC5A, EXT1, ARHGAP32, MYH9, HDAC9, ATXN1, FNDC3B, FGD4, GOLGA4, HSP90AB1, CCNY, MBNL1, IGF2BP2, LPP, TBL1XR1, FNIP1, PPP1R15A,
KDM6A, MED13L, RPS12, FGFR2, TSC22D2, AKAP13, JMJD1C, GULP1, PICALM, PPP2R2A, FRMD5, ZCCHC7, ENO1, ZSWIM6, FAM13A, SIK3, DST, PPP6R3, EPS8, ERRFI1, PTPRN2, KDM3A, FOXO3, HIBADH, KMT2E,
SMAD3, PGK1, BTBD9, EEF1A1, ANKRD11, KMT2C, NFIB, SQSTM1, FHIP1A, LUC7L3, RERE, VEGFA, PTPRK, ANKRD10, PUM2, SH3RF1, TNKS, SRGAP1, SAMD12, DSCAM, SNX13, ESYT2, KLHL29, HERPUD1, SLMAP,
EZR, PTK2, ANLN, HMGB2, NFAT5, RPS3, PHLPP1, AFDN, COG5, NR6A1, MECOM, MKLN1, YWHAG, CTNND1, RSF1, HNRNPA1, NPM1, ZFC3H1, NPSR1, RNF145, TRA2A, TES, TEAD1, STK24, NEDD4L

Decreased expression (100):
- GAPDH (glyceraldehyde-3-phosphate dehydrogenase)
- CEACAM5 (CEA cell adhesion molecule 5)
- GMDS (GDP-mannose 4,6-dehydratase)
- HSP90B1 (heat shock protein 90 beta family member 1)
- HSPA5 (heat shock protein family A (Hsp70) member 5)
- AGR2 (anterior gradient 2, protein disulphide isomerase family member)
- SCD (stearoyl-CoA desaturase)
- RRBP1 (ribosome binding protein 1)
- S100A10 (S100 calcium binding protein A10)
- PPDPF (pancreatic progenitor cell differentiation and proliferation factor)
- TMC5 (transmembrane channel like 5)
- PDIA3 (protein disulfide isomerase family A member 3)
- IFI27 (interferon alpha inducible protein 27)
- EMP1 (epithelial membrane protein 1)
- P4HB (prolyl 4-hydroxylase subunit beta)
- HLA-A (major histocompatibility complex, class I, A)
- LOC102724023 (glutamine amidotransferase class 1 domain containing 3B)
- RNF213 (ring finger protein 213)
- GPX2 (glutathione peroxidase 2)
- PPIB (peptidylprolyl isomerase B)
- TMEM123 (transmembrane protein 123)
- PKM (pyruvate kinase M1/2)
- MUC17 (mucin 17, cell surface associated)
- HLA-E (major histocompatibility complex, class I, E)
- LMO7 (LIM domain 7)
- MUC1 (mucin 1, cell surface associated)
- ANXA2 (annexin A2)
- CD55 (CD55 molecule (Cromer blood group))
- FTL (ferritin light chain)
- LLGL2 (LLGL scribble cell polarity complex component 2)
- ACTN4 (actinin alpha 4)
- PARP14 (poly(ADP-ribose) polymerase family member 14)
- ATF5 (activating transcription factor 5)
- CLDN7 (claudin 7)
- RPL35A (ribosomal protein L35a)
- HLA-C (major histocompatibility complex, class I, C)
- ITGA6 (integrin subunit alpha 6)
- SLC7A11 (solute carrier family 7 member 11)
- SERPINB1 (serpin family B member 1)
- ROCK2 (Rho associated coiled-coil containing protein kinase 2)
- FASN (fatty acid synthase)
- EIF2AK1 (eukaryotic translation initiation factor 2 alpha kinase 1)
- ASNS (asparagine synthetase (glutamine-hydrolyzing))
- MDK (midkine)
- INSIG1 (insulin induced gene 1)
- IFI6 (interferon alpha inducible protein 6)
- LY6E (lymphocyte antigen 6 family member E)
- EPCAM (epithelial cell adhesion molecule)
- CEMIP (cell migration inducing hyaluronidase 1)
- RPL8 (ribosomal protein L8)
- LMAN1 (lectin, mannose binding 1)
- ASTN2 (astrotactin 2)
- KPNB1 (karyopherin subunit beta 1)
- YWHAB (tyrosine 3-monooxygenase/tryptophan 5-monooxygenase activation protein beta)
- ITGA2 (integrin subunit alpha 2)
- ACTG1 (actin gamma 1)
- XAF1 (XIAP associated factor 1)
- PLSCR1 (phospholipid scramblase 1)
- UGGT2 (UDP-glucose glycoprotein glucosyltransferase 2)
- RPL23 (ribosomal protein L23)
- HMGA1 (high mobility group AT-hook 1)
- MUC13 (mucin 13, cell surface associated)
- EIF2AK2 (eukaryotic translation initiation factor 2 alpha kinase 2)
- NCOA7 (nuclear receptor coactivator 7)
- HLA-B (major histocompatibility complex, class I, B)
- PARP4 (poly(ADP-ribose) polymerase family member 4)
- SLC38A2 (solute carrier family 38 member 2)
- LYZ (lysozyme)
- FAT1 (FAT atypical cadherin 1)
- TFF2 (trefoil factor 2)
- H1-0 (H1.0 linker histone)
- LAMA4 (laminin subunit alpha 4)
- ZC3HAV1 (zinc finger CCCH-type containing, antiviral 1)
- TNFRSF21 (TNF receptor superfamily member 21)
- FDFT1 (farnesyl-diphosphate farnesyltransferase 1)
- BPTF (bromodomain PHD finger transcription factor)
- SULF2 (sulfatase 2)
- POTEF (POTE ankyrin domain family member F)
- RIGI (RNA sensor RIG-I)
- SEPTIN9 (septin 9)
- S100A11 (S100 calcium binding protein A11)
- ARL6IP1 (ARL6 interacting reticulophagy regulator 1)
- RPL28 (ribosomal protein L28)
- KLK10 (kallikrein related peptidase 10)
- CHCHD2 (coiled-coil-helix-coiled-coil-helix domain containing 2)
- ALDH3A2 (aldehyde dehydrogenase 3 family member A2)
- ACACA (acetyl-CoA carboxylase alpha)
- CALM1 (calmodulin 1)
- CD46 (CD46 molecule)
- ATP5F1B (ATP synthase F1 subunit beta)
- TUBB4B (tubulin beta 4B class IVb)
- TMSB10 (thymosin beta 10)
- ATM (ATM serine/threonine kinase)
- DEK (DEK proto-oncogene)
- AHNAK (AHNAK nucleoprotein)
- TMEM45B (transmembrane protein 45B)
- ST14 (ST14 transmembrane serine protease matriptase)
- HSD17B12 (hydroxysteroid 17-beta dehydrogenase 12)
- CALR (calreticulin)
- WDR45B (WD repeat domain 45B)
